# Increased/decreased drug resistance in a CSB-KO background in hTERT-RPE1, Mutation: ERCC6 (ETG2074) KO| Illudin S 2.0 nM

Organism: Homo sapiens
Source: BioGRID ORCS
Library: Toronto Knockout version 3 (TKOv3) (CRISPRn, knockout, iCAS9)
Format: Pool, positive and negative selection
Genes scored: 17819
Analysis: DrugZ
Hit criterion: Score.2 (FDR) < 0.01 OR Score.3 (FDR) < 0.01
Study: van der Weegen Y (2021), PMID 34108663

Hit genes with a negative Z-score show increased sensitivity to Illudin S upon KO in a CSB mutant background|Hit genes with a positive Z-score show increased resistance to Illudin S upon KO in a CSB mutant background

Hits (138):
- MAD2L2 (mitotic arrest deficient 2 like 2): Z-score -13.8
- GTF2H5 (general transcription factor IIH subunit 5): Z-score -8.41
- RAD9A (RAD9 checkpoint clamp component A): Z-score -7.92
- SPTLC1 (serine palmitoyltransferase long chain base subunit 1): Z-score -7.66
- PDS5A (PDS5 cohesin associated factor A): Z-score -7.55
- XPC (XPC complex subunit, DNA damage recognition and repair factor): Z-score -7.22
- DUT (deoxyuridine triphosphatase): Z-score -7.06
- DOLK (dolichol kinase): Z-score -6.93
- HUS1 (HUS1 checkpoint clamp component): Z-score -6.92
- PPP2CA (protein phosphatase 2 catalytic subunit alpha): Z-score -6.91
- ERCC5 (ERCC excision repair 5, endonuclease): Z-score -6.72
- DDX11 (DEAD/H-box helicase 11): Z-score -6.71
- RAD1 (RAD1 checkpoint DNA exonuclease): Z-score -6.66
- ERCC1 (ERCC excision repair 1, endonuclease non-catalytic subunit): Z-score -6.31
- EIPR1 (EARP complex and GARP complex interacting protein 1): Z-score -6.26
- NSMCE1 (NSE1 component of SMC5/6 complex): Z-score -6.13
- ACTR6 (actin related protein 6): Z-score -6.1
- RAD17 (RAD17 checkpoint clamp loader component): Z-score -5.98
- RFWD3 (ring finger and WD repeat domain 3): Z-score -5.97
- PPP4C (protein phosphatase 4 catalytic subunit): Z-score -5.95
- GNB1 (G protein subunit beta 1): Z-score -5.8
- REV3L (REV3 like, DNA directed polymerase zeta catalytic subunit): Z-score -5.8
- HIRA (histone cell cycle regulator): Z-score -5.7
- VMA21 (vacuolar ATPase assembly factor VMA21): Z-score -5.69
- DENR (density regulated re-initiation and release factor): Z-score -5.63
- ELOF1 (elongation factor 1): Z-score -5.57
- XPA (XPA, DNA damage recognition and repair factor): Z-score -5.5
- GGNBP2 (gametogenetin binding protein 2): Z-score -5.47
- PFN1 (profilin 1): Z-score -5.42
- VPS29 (VPS29 retromer complex component): Z-score -5.37
- RTEL1 (regulator of telomere elongation helicase 1): Z-score -5.34
- ATP6V0C (ATPase H+ transporting V0 subunit c): Z-score -5.27
- PDE7A (phosphodiesterase 7A): Z-score -5.17
- ASCC3 (activating signal cointegrator 1 complex subunit 3): Z-score -5.16
- WASHC5 (WASH complex subunit 5): Z-score -5.13
- TEN1 (TEN1 subunit of CST complex): Z-score -5.06
- OTUD5 (OTU deubiquitinase 5): Z-score -4.87
- DSCC1 (DNA replication and sister chromatid cohesion 1): Z-score -4.87
- DOT1L (DOT1 like histone lysine methyltransferase): Z-score -4.86
- GNA12 (G protein subunit alpha 12): Z-score -4.77
- DOHH (deoxyhypusine hydroxylase): Z-score -4.74
- TIPRL (TOR signaling pathway regulator): Z-score -4.74
- PDS5B (PDS5 cohesin associated factor B): Z-score -4.69
- GTF2H4 (general transcription factor IIH subunit 4): Z-score -4.66
- ATR (ATR checkpoint kinase): Z-score -4.65
- PAX6 (paired box 6): Z-score -4.63
- HEMK2 (HemK methyltransferase 2, ETF1 glutamine and histone H4 lysine): Z-score -4.62
- RAB7A (RAB7A, member RAS oncogene family): Z-score -4.62
- ATP6V1B2 (ATPase H+ transporting V1 subunit B2): Z-score -4.59
- ARF1 (ARF GTPase 1): Z-score -4.56
- SGF29 (SAGA complex associated factor 29): Z-score -4.51
- GTF2H1 (general transcription factor IIH subunit 1): Z-score -4.5
- COMMD4 (COMM domain containing 4): Z-score -4.48
- RIC8A (RIC8 guanine nucleotide exchange factor A): Z-score -4.47
- THAP11 (THAP domain containing 11): Z-score -4.46
- CCNF (cyclin F): Z-score -4.38
- SMARCA5 (SNF2 related chromatin remodeling ATPase 5): Z-score -4.34
- VMA22 (vacuolar ATPase assembly factor VMA22): Z-score -4.3
- ERCC4 (ERCC excision repair 4, endonuclease catalytic subunit): Z-score -4.28
- RRM1 (ribonucleotide reductase catalytic subunit M1): Z-score -4.26
- RHOA (ras homolog family member A): Z-score -4.26
- RAB10 (RAB10, member RAS oncogene family): Z-score -4.26
- ATP6V1F (ATPase H+ transporting V1 subunit F): Z-score -4.24
- XRN1 (5'-3' exoribonuclease 1): Z-score -4.23
- FBXW11 (F-box and WD repeat domain containing 11): Z-score -4.2
- WDR7 (WD repeat domain 7): Z-score -4.2
- ARHGEF12 (Rho guanine nucleotide exchange factor 12): Z-score -4.19
- PTPA (protein phosphatase 2 phosphatase activator): Z-score -4.17
- CMIP (c-Maf inducing protein): Z-score -4.17
- TRIO (trio Rho guanine nucleotide exchange factor): Z-score -4.17
- MTCH1 (mitochondrial carrier 1): Z-score -4.16
- MARK3 (microtubule affinity regulating kinase 3): Z-score -4.14
- GPAA1 (glycosylphosphatidylinositol anchor attachment 1): Z-score -4.14
- WRAP53 (WD repeat containing antisense to TP53): Z-score -4.11
- ELMO2 (engulfment and cell motility 2): Z-score -4.1
- HMGCS1 (3-hydroxy-3-methylglutaryl-CoA synthase 1): Z-score -4.08
- AFDN (afadin, adherens junction formation factor): Z-score -4.06
- CDC50A (cell division cycle 50 P4-ATPase accessory subunit A): Z-score -4.05
- ANAPC15 (anaphase promoting complex subunit 15): Z-score -4.05
- CNOT9 (CCR4-NOT transcription complex subunit 9): Z-score -4.05
- RAD51D (RAD51 paralog D): Z-score -4.04
- BOD1L1 (biorientation of chromosomes in cell division 1 like 1): Z-score -4.03
- MESD (mesoderm development LRP chaperone): Z-score -4.03
- EDC4 (enhancer of mRNA decapping 4): Z-score -4.02
- ZFP36L1 (ZFP36 like 1 zinc finger CCCH-type): Z-score -4.01
- PPIL2 (peptidylprolyl isomerase like 2): Z-score -4
- GNB1L (G protein subunit beta 1 like): Z-score -3.99
- SLMAP (sarcolemma associated protein): Z-score -3.99
- MARK2 (microtubule affinity regulating kinase 2): Z-score -3.96
- TDP2 (tyrosyl-DNA phosphodiesterase 2): Z-score -3.93
- ATP8B1 (ATPase phospholipid transporting 8B1): Z-score -3.92
- TLK2 (tousled like kinase 2): Z-score -3.89
- TADA2B (transcriptional adaptor 2B): Z-score -3.89
- STIP1 (stress induced phosphoprotein 1): Z-score 4.17
- ORMDL3 (ORMDL sphingolipid biosynthesis regulator 3): Z-score 4.18
- ARRB2 (arrestin beta 2): Z-score 4.21
- RUNX1 (RUNX family transcription factor 1): Z-score 4.27
- SEC16A (SEC16 homolog A, endoplasmic reticulum export factor): Z-score 4.38
- PPM1F (protein phosphatase, Mg2+/Mn2+ dependent 1F): Z-score 4.51
- RALGAPB (Ral GTPase activating protein non-catalytic subunit beta): Z-score 4.51
- ZCCHC14 (zinc finger CCHC-type containing 14): Z-score 4.52
- NXT1 (nuclear transport factor 2 like export factor 1): Z-score 4.68
- SLC39A9 (solute carrier family 39 member 9): Z-score 4.74
- PTPN12 (protein tyrosine phosphatase non-receptor type 12): Z-score 4.78
- CYRIB (CYFIP related Rac1 interactor B): Z-score 4.91
- SAV1 (salvador family WW domain containing protein 1): Z-score 4.91
- CBFB (core-binding factor subunit beta): Z-score 5.06
- NPLOC4 (NPL4 homolog, ubiquitin recognition factor): Z-score 5.16
- ARHGAP29 (Rho GTPase activating protein 29): Z-score 5.2
- GRK2 (G protein-coupled receptor kinase 2): Z-score 5.22
- ANKMY2 (ankyrin repeat and MYND domain containing 2): Z-score 5.22
- NRP1 (neuropilin 1): Z-score 5.27
- CAND1 (cullin associated and neddylation dissociated 1): Z-score 5.29
- MYBL1 (MYB proto-oncogene like 1): Z-score 5.36
- FRMD6 (FERM domain containing 6): Z-score 5.57
- LATS2 (large tumor suppressor kinase 2): Z-score 5.63
- FLCN (folliculin): Z-score 5.95
- KEAP1 (kelch like ECH associated protein 1): Z-score 6.58
- ARID1A (AT-rich interaction domain 1A): Z-score 6.74
- SAR1A (secretion associated Ras related GTPase 1A): Z-score 6.87
- KCTD10 (potassium channel tetramerization domain containing 10): Z-score 6.96
- PTPN14 (protein tyrosine phosphatase non-receptor type 14): Z-score 7.07
- ADRB2 (adrenoceptor beta 2): Z-score 7.62
- TSC1 (TSC complex subunit 1): Z-score 7.64
- PDCD10 (programmed cell death 10): Z-score 7.74
- AMOTL2 (angiomotin like 2): Z-score 8.22
- CUL3 (cullin 3): Z-score 8.28
- TSC2 (TSC complex subunit 2): Z-score 8.69
- ARNT (aryl hydrocarbon receptor nuclear translocator): Z-score 9.1
- FRYL (FRY like transcription coactivator): Z-score 9.14
- AHR (aryl hydrocarbon receptor): Z-score 9.56
- TAOK1 (TAO kinase 1): Z-score 9.98
- KCTD5 (potassium channel tetramerization domain containing 5): Z-score 10.1
- PTEN (phosphatase and tensin homolog): Z-score 10.1
- GNAS (GNAS complex locus): Z-score 12.3
- KIRREL1 (kirre like nephrin family adhesion molecule 1): Z-score 12.6
- PTGR1 (prostaglandin reductase 1): Z-score 13.2
- NF2 (NF2, moesin-ezrin-radixin like (MERLIN) tumor suppressor): Z-score 18.2

Cells: hTERT-RPE1 (Retinal Pigment Epithelium Cell Line)
Setup: Drug Exposure, 12 Doublings, Mutation: ERCC6 (ETG2074) KO| Illudin S 2.0 nM
Phenotype: response to chemicals
